# TG-101348

Organism: Homo sapiens
Source: Enrichr library LINCS L1000 Chem Pert Consensus Sigs
Set type: genes differentially expressed after treatment with a drug or compound
Resource: https://maayanlab.cloud/sigcom-lincs/#/Download

Up-regulated or higher (241):
TOB1, TRAPPC8, MKNK2, AKAP8L, SERINC5, CHGB, OSBPL10, PIP5K1B, CTSK, TIPARP, INSIG1, RPS4Y1, CHD4, ENPP1, BRD2, DMXL2, SGPP1, BSG, FUCA1, YTHDF3, EZR, MAP1LC3B, LSS, RRAGC, ZBTB18,
HERC2, PIN1, STXBP1, PLA2G15, STX7, SLC25A4, WDR19, NRDC, WASF1, ANKRD11, FAM50A, HMG20B, TECPR2, NBPF10, HMGCR, GAS6, ZCCHC14, WASL, MKRN1, KPNA2, EIF4G3, FDPS, REEP1, PPP3CA, MAGED2,
WDR47, RAB14, NFIL3, GPNMB, PRDX1, FBXW7, MYO1D, WASHC4, HAGH, CAPN7, PINK1, PXDN, ACKR3, CDC20, SLC12A2, PNMA1, DAG1, DYNC1H1, DPYSL2, RTN3, SC5D, CTSB, PCYOX1, ADCY9, ASAH1,
MFAP5, ANKRD10, DCAF10, BNIP3L, RBM6, WIPI2, CCDC92, VAMP1, CYFIP2, BIK, DPP8, FLRT3, FAM117A, RCBTB1, SNRNP200, SYT1, CALCA, TSC22D2, NEU1, CD46, COL11A1, CACNA2D2, COX6A1, NRCAM, ZZEF1,
RNF103, GLG1, PDCD6IP, PDPK1, PCDH9, UBR5, MAP1A, ELOB, KAT6A, UNC13B, HSD17B12, MYCBP2, ATP6V1A, CCNG2, RPS6KA2, ATP6V1G1, JAK1, ABAT, SESN1, CIRBP, CA2, SIK1, EIF1AY, GAS1, GM2A,
EFR3A, DNAJC6, CREG1, DDIT4, PTPRG, NPC1, CLGN, NCAM1, SQLE, CDKN1A, GPX4, SLC35D1, HECA, YPEL5, GDE1, CEMIP2, USP9X, UBE3B, STOM, GSTM3, GRN, AFF1, SLC6A8, ASS1, NR4A2,
FBXW2, ACAA1, MED13L, STK38, PSAP, OAT, NFAT5, ACSL3, FADS2, GTF3C1, DAAM1, ALDOC, ATP6V0D1, ARL8B, WWC3, PSAT1, RAP1GDS1, RNF11, SLC30A1, NCOA3, DDX3Y, CTH, G6PD, ZMAT3, INSR,
ACAT2, RCOR1, TERF2IP, VCL, TFF3, RYBP, RSRP1, LAGE3, DHCR7, CLIC4, TM7SF2, UBE2A, MSMO1, TSC22D3, RAP2A, FDFT1, CPNE3, NPIPB3, ZNF331, FOXN3, CSRNP2, PRAF2, IER5, PPP1CC, SLC19A2,
NOTCH2NLA, ASNS, PCK2, ACOT7, VAT1, PAPSS1, ATP1B3, TPP1, FOCAD, MAGED1, MOAP1, ERLIN2, AACS, ATMIN, PPM1D, XK, CORO1C, FOXO3, OSR2, TXNIP, TMEM131, STK3, WIPI1, HMGCS1, HACD2,
KIF2C, CHAC1, LPIN1, SCD, GNAI2, AGO3, ARL3, VPS13B, IDI1, PRKAR2B, PEG10, SREBF1, DAPK1, CEMIP, PPP2R5A, AKIRIN1

Down-regulated or lower (248):
CDC25A JCHAIN SLC19A1 MGP LIMCH1 HOPX ITK MRPL12 GBP1 SAMSN1 MX2 IFIT2 BHLHE41 EMP1 MECOM AZGP1 CLC AQP3 TYMP HSPB1 OAS2 FOLR1 CD69 P3H2 CD2
IFIT3 SCGB2A1 FOXF2 IFIT1 APOL3 MX1 ATF1 DEFB4A LPAR6 ARHGDIB TNFSF10 RSAD2 SUV39H1 HMGA1 ARHGDIA RFC4 FXYD5 SFN IFI44L OAS3 ARHGAP15 FCER1A IFI35 PCOLCE SRSF7
TCEAL9 SORD SORBS2 STEAP1 NTRK2 LGALS9 DOK5 S100A7 MICALL1 APOL6 KEAP1 F3 SPATS2L CALR ADIRF PIGB CALML3 IFI16 PPIF MANSC1 HMOX1 BATF3 TPM4 SLCO4A1 NDRG2
DDX60 MTA1 IGF1 CCL19 C3 PMP22 PLAAT4 CYB561 LMNB1 CD58 ZNF586 PRSS23 PACSIN3 IFI44 RFC3 BTN3A3 PLAC8 PSCA TRIM29 PTX3 ABLIM1 KRT6B TFPI2 PLBD1 MMP7
CXCL14 SMAGP CLEC2B LY6D FRZB GBP2 GLIPR1 SPRY2 MLPH UTP14A GABRP APOBEC3G TMEM109 S100A9 SERPINA1 LOX LTF IL7R S100P RNASE1 VAMP8 IFIT5 CHMP6 FHL2 JMJD6
KRT19 DCTPP1 LY75 TSPAN8 OAS1 ICAM2 TM4SF1 MGST2 CFLAR CX3CR1 IL15RA CEACAM6 GPR65 KRT5 DCK ANXA10 TRIP6 RFC2 SPC25 CX3CL1 NMI VTCN1 GSTO1 S100A2 HERC6
EXOSC8 SP110 TRIM14 FKBP11 ACSL5 SERPINB2 SLC39A8 POLE2 TMEM97 RAD51AP1 CASP1 KRT17 PLPP2 CASP4 XAF1 ALOX5AP BTG3 CD3D MAL CCDC86 NETO2 SPINK5 KRT18 ADGRF5 KRT15
MLLT11 CDC42EP1 APOBEC3B MYC FSCN1 IFIH1 TRIP13 EVI2A TACSTD2 RBMS1 ID1 RPA2 KRT13 CFI BST2 PLAT SLPI IL2RB SDF2L1 JADE2 MDK LPAR1 NOP16 CNN3 IGFBP4
TSPO COCH NUP62 ANXA1 FOSL1 PLK1 PARP2 ID4 CCL2 PLSCR1 MAMLD1 CST7 CLEC5A HERC5 PSMB8 EPCAM CDC45 ADORA2B C1R CXCL8 HOXB2 CP MCM10 GPR171 CCR5
RGS5 PRIM1 SPINK1 MCM5 RAD51 LY6E KLRB1 KCNN4 DOCK10 TARP PDE4A TIPIN DKK1 UMPS CLDN4 OASL APOL1 GIMAP4 RTP4 RASGRP1 S100A12 MUC16 EDN1
